Silenced gene: SLC29A4
Species: Homo sapiens
Database: CM4AI KOLF21J CRISPRi Gene Perturbation Atlas, Harmonizome

Up-regulated genes (222):
ABCA4, ABCA8, ABRACL, ADRB3, AGPAT1, AKAP10, ALDH3A1, ALDOB, ALPK2, ALX1, ANKRD62, AQP3, ATP2B3, ATP5IF1, B3GAT2, BHLHA9, C11orf16, C2orf78, C4orf51, C7orf33, C8orf74, C9orf57, CAMK2A, CARHSP1, CARMIL2,
CBLIF, CCDC166, CCL25, CCNA1, CCNB3, CCR6, CD68, CD7, CDC20B, CDC25A, CDK20, CDV3, CENPU, CERS3, CFAP410, CIROZ, CLDN14, CLIP4, CLTCL1, CNGA3, CNPPD1, COL16A1, CTRB1, CYP2F1, DAO,
DDTL, DHRS9, DIRAS3, DLK1, DNAAF8, DOCK10, DQX1, DST, EBNA1BP2, ERVW-1, ETV7, EVC2, EXOC3L1, FAM161B, FHL5, FNDC1, FOXS1, GABRA2, GADL1, GALNTL5, GATAD1, GCK, GDA, GH2, GLT6D1,
GOLGA8S, GPRC5A, GRM3, HBZ, HELT, HMX1, HORMAD2, HRH4, HSP90AA1, HTR1F, IFITM1, IFNLR1, IHO1, IL2RA, IL36R, INSYN1, IQGAP2, JCHAIN, KANSL2, KAZALD1, KCNH3, KEL, KIF4B, KLRF1, LIAS,
LOC114841035, LOC124906892, LRRN4, LY6G6C, LY9, MANEAL, MAP1A, MAPKAPK3, MC5R, MITD1, MLYCD, MMP12, MMP13, MSMP, MUSK, MYOCOS, NDUFAF4, NDUFAF8, NLRP1, NOTCH2NLR, NPIPB8, NPR2, NR0B1, NR2F6, NYAP1,
NYX, OAS3, OR2A25, OSGIN1, OTOF, OVCH1, PALMD, PAX5, PCK1, PDE8A, PDYN, PEAR1, PENK, PHYHIPL, PINK1, PJVK, PKHD1L1, PLPP4, PLVAP, POLQ, POLR3K, PPM1N, PRSS36, PRSS55, PSORS1C1,
PTGS1, PTPN22, RAB24, RAD52, RAPSN, RASEF, RAX, RBBP8NL, RBM34, REG4, RIPK3, RNASE6, RNASE9, RPL11, RPL34, RPL38, RRH, RUMY3, S100B, S100P, SAMD5, SBK3, SCIN, SCNN1D, SCRT1,
SERPINB11, SIDT1, SLC23A3, SLC31A1, SLC38A3, SLC45A2, SLC6A12, SLC6A4, SLCO1C1, SLCO2A1, SMIM38, SMKR1, SPEM2, SPIN2B, SPMIP9, SPRN, SPTBN5, SRD5A1, STAMBPL1, SULT1A3, TAPBPL, TBX15, TDRD7, TDRD9, TG,
THPO, TMEM176B, TMEM200C, TMEM40, TMEM52, TMEM64, TMPRSS11A, TMPRSS6, TRAP1, TRIM15, TRIM6, TSEN34, TTC36, TUBG1, UBXN10, UGT1A8, UPRT, VCX3A, VPS11, WDR37, ZC3H11B, ZSCAN16
